# CPC012 HA1E 6H-BRD-K90430314-10.0

Organism: Homo sapiens
Source: Enrichr library LINCS L1000 Chem Pert
Set type: genes differentially expressed after treatment with a drug or compound
Resource: https://clue.io/

Up-regulated or higher (114):
- AAK1 (AP2 associated kinase 1)
- ABI2 (abl interactor 2)
- ACAP1 (ArfGAP with coiled-coil, ankyrin repeat and PH domains 1)
- ACTB (actin beta)
- ADAMTS8 (ADAM metallopeptidase with thrombospondin type 1 motif 8)
- ADI1 (acireductone dioxygenase 1)
- ADRA1A (adrenoceptor alpha 1A)
- AGL (amylo-alpha-1,6-glucosidase and 4-alpha-glucanotransferase)
- AK2 (adenylate kinase 2)
- ALPK1 (alpha kinase 1)
- ANK2 (ankyrin 2)
- AOAH (acyloxyacyl hydrolase)
- AP3S2 (adaptor related protein complex 3 subunit sigma 2)
- AR (androgen receptor)
- ARFRP1 (ARF related protein 1)
- ARL6IP4 (ARF like GTPase 6 interacting protein 4)
- ASMT (acetylserotonin O-methyltransferase)
- B4GALT1 (beta-1,4-galactosyltransferase 1)
- BAZ2A (bromodomain adjacent to zinc finger domain 2A)
- BBS4 (Bardet-Biedl syndrome 4)
- BCAT1 (branched chain amino acid transaminase 1)
- BCLAF1 (BCL2 associated transcription factor 1)
- BCR (BCR activator of RhoGEF and GTPase)
- BMAL2 (basic helix-loop-helix ARNT like 2)
- BTBD3 (BTB domain containing 3)
- C5 (complement C5)
- C6orf47 (chromosome 6 open reading frame 47)
- CALM1 (calmodulin 1)
- CAST (calpastatin)
- CCDC81 (coiled-coil domain containing 81)
- CCHCR1 (coiled-coil alpha-helical rod protein 1)
- CD207 (CD207 molecule)
- CD6 (CD6 molecule)
- CD7 (CD7 molecule)
- CD8B (CD8 subunit beta)
- CDADC1 (cytidine and dCMP deaminase domain containing 1)
- CEP135 (centrosomal protein 135)
- CERS4 (ceramide synthase 4)
- CIB2 (calcium and integrin binding family member 2)
- CIRBP (cold inducible RNA binding protein)
- CISD1 (CDGSH iron sulfur domain 1)
- CLCN7 (Cl-/H+ antiporter 7)
- CLOCK (clock circadian regulator)
- COL11A1 (collagen type XI alpha 1 chain)
- COPZ1 (coat protein complex I subunit zeta 1)
- CPM (carboxypeptidase M)
- CPNE6 (copine 6)
- CPS1 (carbamoyl-phosphate synthase 1)
- CST8 (cystatin 8)
- CTAGE1 (cutaneous T cell lymphoma-associated antigen 1)
- CTRB2 (chymotrypsinogen B2)
- CTSE (cathepsin E)
- CTTN (cortactin)
- CXCR3 (C-X-C motif chemokine receptor 3)
- DCLK1 (doublecortin like kinase 1)
- DMAC2 (distal membrane arm assembly component 2)
- DNTTIP2 (deoxynucleotidyltransferase terminal interacting protein 2)
- DRAM1 (DNA damage regulated autophagy modulator 1)
- E2F4 (E2F transcription factor 4)
- EHD1 (EH domain containing 1)
- EHD2 (EH domain containing 2)
- EIF4EBP2 (eukaryotic translation initiation factor 4E binding protein 2)
- EPHA3 (EPH receptor A3)
- ETS2 (ETS proto-oncogene 2, transcription factor)
- EXTL1 (exostosin like glycosyltransferase 1)
- FAM234B (family with sequence similarity 234 member B)
- FBRS (fibrosin)
- FGFR2 (fibroblast growth factor receptor 2)
- FPGS (folylpolyglutamate synthase)
- GABBR2 (gamma-aminobutyric acid type B receptor subunit 2)
- GABRG2 (gamma-aminobutyric acid type A receptor subunit gamma2)
- GBE1 (1,4-alpha-glucan branching enzyme 1)
- GUCY1B2 (guanylate cyclase 1 soluble subunit beta 2 (pseudogene))
- GYPA (glycophorin A (MNS blood group))
- H2BC8 (H2B clustered histone 8)
- HAGH (hydroxyacylglutathione hydrolase)
- HAUS7 (HAUS augmin like complex subunit 7)
- HAVCR1 (hepatitis A virus cellular receptor 1)
- HEBP2 (heme binding protein 2)
- HLA-DRA (major histocompatibility complex, class II, DR alpha)
- HTR3A (5-hydroxytryptamine receptor 3A)
- IDH2 (isocitrate dehydrogenase (NADP(+)) 2)
- IKBKB (inhibitor of nuclear factor kappa B kinase subunit beta)
- IKBKE (inhibitor of nuclear factor kappa B kinase subunit epsilon)
- IL13RA1 (interleukin 13 receptor subunit alpha 1)
- IL16 (interleukin 16)
- LHCGR (luteinizing hormone/choriogonadotropin receptor)
- LOC644450
- LRP3 (LDL receptor related protein 3)
- LSM14A (LSM14A mRNA processing body assembly factor)
- MARS1 (methionyl-tRNA synthetase 1)
- MBNL1 (muscleblind like splicing regulator 1)
- MICALL1 (MICAL like 1)
- MNAT1 (MNAT1 component of CDK activating kinase)
- MRPS2 (mitochondrial ribosomal protein S2)
- NCOA3 (nuclear receptor coactivator 3)
- NRIP3 (nuclear receptor interacting protein 3)
- PARP2 (poly(ADP-ribose) polymerase 2)
- PCMT1 (protein-L-isoaspartate (D-aspartate) O-methyltransferase)
- SATB1 (SATB homeobox 1)
- SDHB (succinate dehydrogenase complex iron sulfur subunit B)
- STUB1 (STIP1 homology and U-box containing protein 1)
- STX1A (syntaxin 1A)
- SUGCT (succinyl-CoA:glutarate-CoA transferase)
- TAX1BP1 (Tax1 binding protein 1)
- TGM2 (transglutaminase 2)
- TM9SF3 (transmembrane 9 superfamily member 3)
- TMCO1 (transmembrane and coiled-coil domains 1)
- TMEM230 (transmembrane protein 230)
- TPD52L2 (TPD52 like 2)
- USP1 (ubiquitin specific peptidase 1)
- XK (X-linked Kx blood group antigen, Kell and VPS13A binding protein)
- ZDHHC6 (zDHHC palmitoyltransferase 6)
- ZNF10 (zinc finger protein 10)

Down-regulated or lower (73):
CDH4, HACL2, INTS9, PRAME, NCK1, SYNRG, PPP6R1, APOE, HMGA2, RPS6KB1, IFT81, MPP3, AGRN, DTNB, KCNJ1, EIF3A, KDELR2, MISP, CLEC1B, OR10J1, PGAM1, PREPL, ASB6, PURA, ZNF83,
PTPRF, DECR2, ULK2, PVR, CSNK1A1, FOXM1, HTR5A, GAPVD1, AGER, TLR4, IFRD1, BMP7, RNH1, CPNE3, CAPG, LARP1, ZNF821, ANXA2P3, AKR1B1, NR2E3, BTF3P11, PHC1, AGFG2, SULT1E1, IMPG1,
CEP97, DTNA, CHAC1, PRKG1, IFT122, ALDOA, PPP1R10, ADAT1, CD164, SMYD3, ASF1B, MYO1F, DHX29, CDKN1C, NR4A3, ZSCAN32, ABR, ATP2B4, IDUA, ENDOU, CMPK1, BEX4, L1CAM
